Organism: Homo sapiens
Source: Harmonizome dataset NIBR DRUG-seq U2OS MoA Box Gene Expression Profiles
Set type: drug perturbation
Association: gene-drug perturbation associations by differential expression of gene following drug perturbation
Measurement: gene expression by RNA-seq

Increased expression (4):
- TIMM8B (translocase of inner mitochondrial membrane 8 homolog B)
- RPL35 (ribosomal protein L35)
- RPL11 (ribosomal protein L11)
- MYL6 (myosin light chain 6)

Gene set: BE-29-DG26_1uM
Dose=1uM, Varespladib, Secretory Phospholipase A2 (sPLA2) Inhibitors targeting PLA2G1B, PLA2G2A, PLA2G5, PLA2G2D, PLA2G2E, PLA2G7, PLA2G6, PLA2R1, PLA2G3, PLA2G12A, PLA2G12B, PLA2G4F, PLA2G2C (Novartis, 155815)
Link: https://pubchem.ncbi.nlm.nih.gov/compound/155815
